Gene set: CPC017 A375 6H-trichostatin a-10.0
Species: Homo sapiens
Database: Enrichr library LINCS L1000 Chem Pert
Set type: genes differentially expressed after treatment with a drug or compound
Resource: https://clue.io/

Up-regulated or higher (31):
- CALCRL (calcitonin receptor like receptor)
- CA12 (carbonic anhydrase 12)
- KCNMA1 (potassium calcium-activated channel subfamily M alpha 1)
- NUP188 (nucleoporin 188)
- ATXN2L (ataxin 2 like)
- COPS8 (COP9 signalosome subunit 8)
- GULP1 (GULP PTB domain containing engulfment adaptor 1)
- COCH (cochlin)
- DHRS7 (dehydrogenase/reductase 7)
- ITGB5 (integrin subunit beta 5)
- DR1 (down-regulator of transcription 1)
- DNAH3 (dynein axonemal heavy chain 3)
- ZNF329 (zinc finger protein 329)
- LOC220594
- MPIG6B (megakaryocyte and platelet inhibitory receptor G6b)
- ARID1A (AT-rich interaction domain 1A)
- GOLGA1 (golgin A1)
- PKIG (cAMP-dependent protein kinase inhibitor gamma)
- ADAMTS8 (ADAM metallopeptidase with thrombospondin type 1 motif 8)
- CCND1 (cyclin D1)
- CLEC16A (C-type lectin domain containing 16A)
- MRPL24 (mitochondrial ribosomal protein L24)
- LIMCH1 (LIM and calponin homology domains 1)
- MELK (maternal embryonic leucine zipper kinase)
- PPFIBP2 (PPFIB scaffold protein 2)
- CTTN (cortactin)
- NPAS1 (neuronal PAS domain protein 1)
- ITGBL1 (integrin subunit beta like 1)
- CADM4 (cell adhesion molecule 4)
- ANKRD12 (ankyrin repeat domain 12)
- ARHGAP28 (Rho GTPase activating protein 28)

Down-regulated or lower (41):
- ASGR2 (asialoglycoprotein receptor 2)
- BHLHE40 (basic helix-loop-helix family member e40)
- WDR83OS (WD repeat domain 83 opposite strand)
- JPT2 (Jupiter microtubule associated homolog 2)
- LINC01565 (long independently transcribed non-coding RNA 1565)
- FOXG1 (forkhead box G1)
- CDC42EP4 (CDC42 effector protein 4)
- METRN (meteorin, glial cell differentiation regulator)
- CDV3 (CDV3 homolog)
- ASPHD1 (aspartate beta-hydroxylase domain containing 1)
- PRR15L (proline rich 15 like)
- CD59 (CD59 molecule (CD59 blood group))
- CDC16 (cell division cycle 16)
- AQP7 (aquaporin 7)
- KNOP1 (lysine rich nucleolar protein 1)
- HK2 (hexokinase 2)
- FTSJ1 (FtsJ RNA 2'-O-methyltransferase 1)
- URI1 (URI1 prefoldin like chaperone)
- MACF1 (microtubule actin crosslinking factor 1)
- STAT5B (signal transducer and activator of transcription 5B)
- VCAN (versican)
- DNAJC4 (DnaJ heat shock protein family (Hsp40) member C4)
- SH3BP5 (SH3 domain binding protein 5)
- FAM50A (family with sequence similarity 50 member A)
- APOC4 (apolipoprotein C4)
- HLA-DMA (major histocompatibility complex, class II, DM alpha)
- ABCC5 (ATP binding cassette subfamily C member 5)
- COMMD8 (COMM domain containing 8)
- VPS72 (vacuolar protein sorting 72 homolog)
- TCERG1 (transcription elongation regulator 1)
- C2 (complement C2)
- COL4A3 (collagen type IV alpha 3 chain)
- CAPZB (capping actin protein of muscle Z-line subunit beta)
- LINC00574 (long independently transcribed non-coding RNA 574)
- CCL5 (C-C motif chemokine ligand 5)
- GABRR2 (gamma-aminobutyric acid type A receptor subunit rho2)
- BECN1 (beclin 1)
- IL4R (interleukin 4 receptor)
- GRIN1 (glutamate ionotropic receptor NMDA type subunit 1)
- PTPRJ (protein tyrosine phosphatase receptor type J)
- DPY19L2P2 (DPY19L2 pseudogene 2)
